Organism: Homo sapiens
Source: Enrichr library LINCS L1000 Chem Pert
Set type: genes differentially expressed after treatment with a drug or compound
Resource: https://clue.io/

Up-regulated or higher (47):
- AAK1 (AP2 associated kinase 1)
- AASS (aminoadipate-semialdehyde synthase)
- ABHD6 (abhydrolase domain containing 6, acylglycerol lipase)
- ALG12 (ALG12 alpha-1,6-mannosyltransferase)
- AMHR2 (anti-Mullerian hormone receptor type 2)
- AP3S2 (adaptor related protein complex 3 subunit sigma 2)
- BLOC1S1 (biogenesis of lysosomal organelles complex 1 subunit 1)
- BRD3OS (BRD3 opposite strand)
- CBLL1 (Cbl proto-oncogene like 1)
- CCND1 (cyclin D1)
- CCT6A (chaperonin containing TCP1 subunit 6A)
- CDC14A (cell division cycle 14A)
- CDC14B (cell division cycle 14B)
- CEP104 (centrosomal protein 104)
- CRB1 (crumbs cell polarity complex component 1)
- DNAJC6 (DnaJ heat shock protein family (Hsp40) member C6)
- DNTTIP2 (deoxynucleotidyltransferase terminal interacting protein 2)
- DUSP6 (dual specificity phosphatase 6)
- EIF2B3 (eukaryotic translation initiation factor 2B subunit gamma)
- EIF4B (eukaryotic translation initiation factor 4B)
- ELF5 (E74 like ETS transcription factor 5)
- ETV2 (ETS variant transcription factor 2)
- IGHM (immunoglobulin heavy constant mu)
- IL16 (interleukin 16)
- INTS9 (integrator complex subunit 9)
- IPO13 (importin 13)
- ITGB2 (integrin subunit beta 2)
- KCND3 (potassium voltage-gated channel subfamily D member 3)
- KCNJ12 (potassium inwardly rectifying channel subfamily J member 12)
- KCNQ2 (potassium voltage-gated channel subfamily Q member 2)
- KERA (keratocan)
- KNG1 (kininogen 1)
- MLEC (malectin)
- MSX1 (msh homeobox 1)
- NCR1 (natural cytotoxicity triggering receptor 1)
- NEU2 (neuraminidase 2)
- NPHP4 (nephrocystin 4)
- OGT (O-linked N-acetylglucosamine (GlcNAc) transferase)
- PGGT1B (protein geranylgeranyltransferase type I subunit beta)
- PLEKHH3 (pleckstrin homology, MyTH4 and FERM domain containing H3)
- POLR2I (RNA polymerase II subunit I)
- PPIC (peptidylprolyl isomerase C)
- PPP1R7 (protein phosphatase 1 regulatory subunit 7)
- PTGDR (prostaglandin D2 receptor)
- PWP1 (PWP1 homolog, endonuclein)
- TG (thyroglobulin)
- ZNF33B (zinc finger protein 33B)

Down-regulated or lower (24):
ARMC9, ASAP3, BCLAF1, BCR, BTF3, CCDC22, CD6, CDC14B, CEP135, CHD7, CLDN7, DEPDC5, DHRS2, DLEC1, ELAVL1, EPHB2, ESR1, ESRRA, GRIN1, IGFBP1, IGFBP3, NOP14-AS1, PRKACA, RAB11B

Gene list: CPD002 PC3 24H-vatalanib-10.0
